# MGS93 Human LungCarcinomaCells AlaExpansionInOverexpressedPabpn1 v MockInfected PMID 15755682

Organism: Homo sapiens
Source: Enrichr library SysMyo Muscle Gene Sets
Set type: genes differentially expressed in disease samples or models against controls
Resource: http://sys-myo.rhcloud.com/

Up-regulated or higher (89):
EWSR1, LIN7C, OGA, RAE1, RPS21, TSN, ODC1, HMGB2, HNRNPA3, NOTCH2, HSPA1A, KHDC4, KIF2C, ARPP19, SPAG5, COIL, CCNA2, ING3, S100P, IP6K2, BX511012.1, FKBP1A, NEXN, RPP38, SBNO1,
PLK4, ZFAND6, MYBL1, HSPA1B, FOXM1, BCLAF1, RPL5, LINC00667, EED, COX4I1, LINC00115, CCDC93, SRSF10, STX1A, HIPK3, DENND3, BUB1B, TNFRSF10D, SEC24A, AC242988.1, CEBPG, FUBP1, SRSF3, CYBRD1, YKT6,
GMFB, PRKAR1A, EIF4E2, ARFGEF2, SYNCRIP, PNN, ANP32E, MAPKAPK5-AS1, RCC1, NR2C1, MYLIP, PRC1, CELF1, CEP43, EIF4EBP3, UBFD1, API5, AQP3, PPP3R1, EIF5, EPM2AIP1, NCAPG, NEMP1, NACACEP76, JMJD6,
TACC3, AP1G1, UROD, WAPL, DDX3X, RAB14, TMED5, SKIL, ORC6, RSRC2, SGCB, CD55, HNRNPA1, LONRF3

Study: PMID:15755682
